Organism: Homo sapiens
Source: Harmonizome dataset Carcinogenome Chemical Perturbation Carcinogenicity Signatures
Set type: small molecule perturbation
Association: gene-small molecule perturbation associations by differential expression of gene following small molecule perturbation
Measurement: gene expression by L1000 assay

Increased expression (127):
SMIM40 SLC37A4 MEF2C PTK2B HYOU1 SNCA CDC45 KIFC1 RECQL4 INCENP WIF1 COL4A1 BICRA HMGA2 NCAPH GDPD5 SERPINE1 POLD1 AURKB MMRN1 CNTFR SNAPC4 DUSP6 PCSK7 DCAF15
NHERF4 TCF7L1 LHX6 ZNF696 SLC30A3 RGCC NRXN1 MMP10 FBXL6 TRAIP MXD3 CYP2A7 AQP8 GRIN2A NR1I3 ROBO3 TLN2 SRF GPR161 ARRB2 CA4 CIDEB CEP170B KLF6 ACVRL1
JOSD1 DNAJB2 CLCN6 IL12RB2 TMED9 BRS3 KLF7 SMPD4 HMGN1 STC1 BORA DLK2 OR10H1 DRP2 NOTCH4 KCNK10 ADTRP OR2S2 GBA3 RNF186 OR2H1 RAD51B SERPINF2 GABBR2 CP
CDHR5 FAM76A MRAS TCOF1 PHF13 ATP1B2 PTPN9 CNTNAP3B WRAP53 WDR4 NES CRISP1 BAMBI PLXNA2 SLC6A16 TMSB15B DDX42 MKS1 TRIM39-RPP21 ARSL GCGR ART4 A2M CNGA1 SHBG
KALRN RAD54L2 PLEKHO1 FPR3 AMOT DDX27 E2F8 SIRT6 PDE9A FLT1 RAD51 PLA2G2E CPSF7 PYHIN1 SCN2A DIPK2B ADAM7 GCG UCP1 FHL2 MS4A12 CDT1 AQP7 C8B GFI1B
ABCD4 ONECUT1

Decreased expression (89):
MSMO1, PLS1, ANXA3, PSMD10, RGS2, BLMH, ARFIP2, ENOPH1, HSPA4L, DECR1, DMAC2L, STAT1, CPPED1, CXCR2, PCBD1, SESN1, ACP3, PCDHB16, HSD17B7, FDFT1, TFB1M, LAMP2, COG7, GDE1, MAP2K4,
PAM16, GSTA4, HMG20B, RFX5, CSTF3, DENND10, ECD, COPS4, TNFRSF10C, SLC25A46, SULT2B1, TIMM9, MRPS33, DPY19L4, AMACR, PGM1, NEK7, RHOT1, SPRR2B, TMEM267, CDK7, BMPR1A, ADGRE5, SORD, PEX12,
KLHL27, MBIP, PPARG, MORC4, NBR1, ELOVL6, SLC35A1, KCNK1, PROS1, TOM1L1, SNX6, CRTAP, ADNP, MINDY1, CCNG1, OXSM, ACTR6, EMC6, MRPL17, TRIM16, ADGRE1, IFIT5, AZIN2, MKLN1, TERF2IP,
SLC38A6, ACTR10, SCFD1, TMEM260, TSPAN8, REPS2, TGM1, LOC112694756, BNIP3L, TRPC4AP, ECH1, FASTKD3, MSRB1, ZNHIT3

Set: CRCGN015_MCF10A_48H:K11
wortmannin 3.33 um perturbation at 48 h in MCF10A (Carcinogenome)
